Organism: Mus musculus (genes given as human orthologs)
Source: Harmonizome dataset RummaGEO Gene Perturbation Signatures
Set type: gene perturbation
Association: gene-gene perturbation associations by differential expression of genes across RNA-seq samples from NCBI GEO
Measurement: gene expression by RNA-seq

Decreased expression (1160):
ERBB3, CAV1, INSR, GOLM2, LIPE, ENG, ALK, CCDC136, MSX1, DSCAM, AZIN2, C5, AKAP10, SPEF2, TNR, AKAP9, WASF3, NAPRT, TMEM151B, MTMR6, TMEM135, SETD7, SLC16A5, STMND1, AIFM3,
CYP2S1, CD164, GPSM3, SGK3, PGAP1, APBB1, GNL3L, DNAJA4, NSMAF, TNNI3, KATNIP, MYSM1, SYNE1, GNG12, AK1, GNS, ZNF287, RCN2, DPEP2, HDAC1, MEX3B, TBC1D16, TMSB4X, RUNX1, ADH1C,
CCDC70, NAGLU, SYNE3, PLEKHD1, AKAP11, SEMA3F, TMCC2, DNM1, EGFLAM, ZNF518A, RRM2B, GFOD1, INPP5F, ASAP2, NGRN, RASGRF1, CEP126, ZCCHC24, MTX3, ATOSA, ESR1, HOMER2, SBK2, TMED10, TMED8,
PLLP, LAMA5, ARG2, EFEMP2, OGT, KCNH1, POLR2A, SEL1L, WIPF1, PCMTD2, HOXB2, AHCYL2, NDFIP1, SNAPIN, AP3M2, ITGBL1, HIP1, COPG2, JUN, KRT19, RMND5A, ATP8B1, UPK1B, MTMR10, PROM1,
DLEC1, CDH13, TTF1, BICD1, FGF14, PCDHGC3, SLC7A4, ACOX3, RBMS2, LRRC10B, ITGAL, PCDHA8, ABHD4, CHD3, B3GNT2, GABBR1, RABEP1, FOXJ1, ACBD5, FUBP1, RUNDC3A, RNF224, ADCK5, GIPC2, RIN1,
MLPH, VDAC1, CHD6, TMPRSS2, NCKAP1L, ZZEF1, SPECC1, PDLIM4, CALCA, HDDC3, PGR, TIRAP, PNRC1, MGAT3, RUFY2, RILPL1, KLF2, CACNG4, ADAM9, CCDC92, NHLRC1, TEX15, GFPT2, ABCG1, LAMC2,
C5orf24, ZNF664, ERN1, SLC35F3, SERINC1, PLEKHB2, TGFB1, NPRL3, RBM24, DBN1, FITM2, KCNS3, CAMTA2, ESRRG, FAM227A, MINK1, CASTOR2, AGPS, PADI2, NUP210, SHC2, SNAP47, BMP3, TBC1D32, ANXA4,
NRXN2, APH1B, TNFAIP8, NALCN, GPC2, OSTM1, NDRG2, RAPGEFL1, MICAL2, PCDHB1, UBR1, OSBPL9, ATP13A3, MAN1C1, SCNN1A, KCNH2, SLC35G2, FGF11, PCYOX1, ETV4, PRKAR1B, CAB39L, BATF, SLC12A4, ZFHX2,
DGKA, PDGFRL, LDAF1, TAPT1, LYPLA1, SLC9A5, GLT1D1, MAN2B2, INPPL1, MARCKS, JADE2, MSI1, KDM7A, P3H4, IKBKG, MON2, GCC2, UBXN2B, CTR9, PLCB1, DHX34, PIEZO2, DBP, STK38L, VPS13B,
VWA8, KCTD11, UGGT2, ZNF329, ID3, PIK3CG, PCDHB2, KRT77, APC, NUAK2, POLK, CELA1, CTSE, SBNO2, AP2A1, SLC16A4, SLC12A6, JAK2, HDAC11, KICS2, MGAT5, FLNC, SLC34A3, RNF103, ADGRA1,
IQGAP2, LFNG, CEP85L, FGA, GGCT, CAD, RBMS3, TEF, MTUS1, CCDC157, IL13RA1, GLUL, MINDY2, CBS, EPS15, HERC2, STEAP1, NUPR1, PNISR, VMP1, ZNF202, POGK, CDH17, NCK2, KANK3,
ALDH6A1, SORT1, ENHO, CD151, PXYLP1, TEAD2, LMO7, GPX3, MAK, NBEAL1, TPCN2, WNT5A, AKR1B1, CREB3L2, KTN1, FURIN, CDS2, BTBD1, GALNT9, CYFIP2, SETX, TFAP2B, FYCO1, TPPP3, DDX28,
GPR137B, DGKI, RASSF6, SOCS4, PPP1R9B, SPIRE1, ASIC2, ADAMTS9, PLK5, FZD10, STEAP2, GTF3C1, RWDD3, SVIL, XPR1, SYT17, SLC46A3, LAMP2, REC8, C1RL, FAT1, WDR11, ZFR2, ABHD17C, PACSIN2,
KCTD8, FBXW11, NCOA2, TGM2, AREG, MBNL2, CDON, CDK18, CD200, RNF141, C2CD4C, IRF2BPL, AGTRAP, SLC4A3, PARP3, TMEM158, GNAZ, PYGO1, SLC44A4, B4GALNT4, NCOR1, PNMA8B, NPHP4, CREBL2, PLEC,
GCNT4, TIFA, TTC9, FOLR2, KITLG, LIPC, FGG, USP34, ATP2C2, TM7SF3, LEPROTL1, DZIP1L, EPM2A, PALS1, TCEA3, ARRDC3, ZKSCAN7, CITED1, SYNM, MAP6, ACSBG1, SOAT1, PRKAR2B, SSPN, OGDH,
CYP19A1, ASAH1, CERK, CAPN5, CLDN8, SYTL5, H2AC25, REV3L, EIF4G2, UNC13B, DTX3, CLOCK, GMFG, CDO1, LACTB2, P2RX6, WASHC4, TWNK, PIR, LRRC74B, LYST, ZBTB4, DIP2C, FBXO24, DIAPH2,
CAPSL, KCNN3, CFAP96, TMPRSS6, FMNL2, ZFAND6, TSC22D1, DNAJC3, SEMA4F, TVP23B, ADRA2A, TMED3, SH3GL3, PGM1, PHYH, PLPP1, LRRC15, S100A6, HSPA4, EEF2, IGF2BP2, PLCH2, TRPM1, ATE1, SLC38A1,
RPL3, FAM43A, RSAD1, CAPN8, GADD45G, RBM20, DOCK5, STARD13, FAM120C, AHNAK2, DYNC1H1, USP47, EML2, SLC2A12, PREX1, HK2, EFCAB14, STOM, LASP1, BAIAP2L1, ACSS3, RASSF8, TMEM59L, MVP, PROM2,
TWSG1, DNAL1, PFKFB4, PLAC8, TSPAN4, ITFG1, SSH3, ARHGAP40, NIPAL1, POU6F1, RETREG3, NRXN3, SGMS2, MDM4, UTRN, MPRIP, FGF1, POF1B, RPTN, DNAJC16, DMBT1, PLCD3, NABP1, SGSH, BMPR1B,
H1-4, SLC50A1, GSR, ACP3, PRNP, PRR36, REEP6, GLG1, NF1, ERLEC1, NEURL1, ADAM33, DGAT2, PIK3C2A, ATP6V0E2, CTNNBL1, PITPNM2, TINAGL1, MTMR7, MARCHF10, TMEM86A, ATF3, CDC50A, CCDC89, H3-3B,
TBCEL, ENTPD3, TUBB4A, JAG1, C5orf15, KRT78, NHSL2, FAM20B, KRT6A, ANKRA2, NEK7, CD63, CCDC125, CPD, C6orf118, SOCS2, ARHGEF25, H1-0, IKZF4, ITIH5, NUMA1, ADARB2, B4GALT5, HFM1, DENND5B,
EVPL, PTPN5, SLC7A2, PRAG1, TOX2, DPY19L3, DZIP1, GNB5, THNSL2, MS4A4A, TP53, ZSCAN2, AQP5, SCAI, PPM1L, GRK3, GIPC3, SORL1, CELF4, CCL21, LMAN2L, CAV2, MIMS2, TMEM181, PDE1B,
MAN2A2, STC2, MAP1B, SUOX, CFAP47, OSBPL5, EPS8, RAB6B, CECR2, PCDHA2, TMEM123, CCDC68, KCNH3, ST3GAL4, MCF2L, SPTLC3, EPN2, ATG9B, PRRT1, WNK4, IL18, HNF1B, ALCAM, TBC1D30, PTGR2,
PCDHAC2, DNAAF3, CBR1, FBXO2, FDX1, IYD, ATXN3, KLHDC8B, FRMD4B, PDE5A, HSD3B7, TMEM14A, PCDHA12, ACADSB, CNTFR, LGALS12, PLPPR2, HEPH, SLC67A1, NLGN2, PFKFB2, HTR4, DOP1A, DSPP, SGSM1,
PCDHA10, MSX2, TMEM106B, LRRC8E, CTSO, B4GALT4, CDK19, ATP2A2, PGM3, ITGA5, NAPSA, SLC25A30, INF2, MBOAT1, EXPH5, FKBP14, G3BP2, EXD1, PON3, EZH1, DOCK2, ABR, GPR155, GOLM1, ITPRIPL2,
ANO1, FGL2, PHC3, STRIP2, GLB1L, OPLAH, AQP11, STXBP4, FAM161A, TRIM68, NR1D2, CA8, CTTN, RGS2, FLT3LG, DCN, RHBDD1, TSPAN9, NCKAP5, ANGPTL6, DLG4, PSD3, BRSK1, PKHD1, GNPDA2,
TNPO1, ZCCHC10, PYGL, ELMOD2, LCP1, GNPNAT1, HIF1A, SLC66A3, DDX19B, VAV3, TRERF1, TOM1L2, PKMYT1, SLCO2A1, RCAN1, TLCD4, SEMA3C, SERPINE2, YBX2, OLFML2B, TNRC6B, DNAI4, ZNF280D, ZMYM6, CHST5,
FXYD2, GUCD1, FUZ, BMP1, CDC14A, APOF, GATA3, PLS1, ZBTB8A, TNFSF11, HOXB3, ME3, ABCC4, CXCL17, TSPAN3, SEMA4B, SCAMP5, AKAP13, DIPK1A, ZKSCAN8, CLCA1, SPTBN1, PORCN, MASP2, CYSRT1,
AFF4, SOCS3, CAMK2N1, DENND2C, ZBTB16, BACE1, GGTA1, FBXL3, MANBA, C20orf96, GPR27, DGKH, PLAAT3, LIMCH1, NYAP1, NEIL2, KIF1A, HEPACAM2, FGB, ROR2, ABCC5, STK32A, ZNF385A, TACC1, TENM1,
CLDN10, CDC42SE2, ARSK, TPP1, PTPN1, VILL, SGMS1, NLK, GPAM, MAPK9, TM9SF3, KCNAB3, PCNX1, CHID1, IGDCC4, TNNT3, TRIP11, ZCCHC7, TSPAN1, GUK1, PRRT2, SSH2, TRIM29, ACP2, PCOLCE,
GCLC, GPC1, SAMD5, PPP1R9A, CERS6, DOCK6, EPG5, PITPNM3, THOC2, FOS, G6PD, C2CD3, LPP, FLVCR2, AOX1, MACROH2A2, SYT7, PTK2B, CXXC5, TMEM220, ABCC3, KRT7, KLF3, ROBO1, SGSM2,
TP53INP1, TMX3, RTL6, MR1, MMP14, ABCA5, ABCC8, RAD50, ZC3H12C, WFS1, SORCS2, CYB561, FGFR2, FUCA1, AMDHD2, EPB41L3, TASOR, SHISA4, ADGRL1, SLC25A36, EXOC4, CERT1, XXYLT1, MAPRE2, HIF3A,
SLC5A5, PTN, SCNN1B, SYNGR1, ADH7, SPDEF, NIPA2, EMP1, ARL6IP1, KIAA1549, FZD4, XYLT2, GGT1, MYO1B, HAP1, SMIM38, TOGARAM2, TBX3, PPIL6, PRKDC, SNED1, MUC16, UBE2Q2, BNIP3, COPB1,
BDNF, LY75, LMX1B, MOGAT2, RBFOX3, LEPR, PLCB4, CD164L2, PIK3C2G, PRSS23, ANKRD24, MAN1A1, PLCL2, WDR19, STIM1, NUDT7, DMPK, KCTD13, VOPP1, EVI5, FAM114A1, ADARB1, TPH1, HIPK2, PLEKHG3,
VPS13C, ZFP62, RAB5B, VPS37A, SLC25A12, STON2, DNAAF19, DST, SRCIN1, SLC44A2, RPRML, GNG10, FOSB, ESRRB, PHF21B, PCNX2, DNAJC12, COG7, FOXA1, PAK1, IL6ST, ABHD15, FMO2, R3HDML, MIEF2,
FXYD6, SLC12A2, IL1R1, MEST, PHKB, DUSP10, SLC25A17, LYPD8, ADRA1D, BICC1, STON1, B3GNT7, TRIM62, RHPN1, GFRA4, SPECC1L, RO60, COLGALT2, SLC35A5, SEPTIN10, KCTD18, LRRK1, CRYM, TRPC6, FAM184A,
COL8A2, PAQR5, MTSS1, PCMTD1, GRB14, TRIM35, PLOD1, GSN, LRP1, WNK2, EGFL7, NICN1, LARGE1, CCDC170, FGL1, MYB, YPEL4, KCNU1, CLIP4, ACSF2, ATP2C1, PBXIP1, IBTK, MSI2, FAABTP,
ST3GAL1, INHA, VAMP2, WNT4, SPCS2, GSDMD, NAP1L4, OLFM1, CFAP126, FLRT1, ANTXR2, SLC25A23, KCNK16, SLC5A6, SMIM31, DSTYK, DOK6, ZDHHC1, CDH2, RAC1, PAK6, MPPE1, SAMD14, VEGFA, ISG20,
ADRB1, CNTNAP1, ETFRF1, LPCAT3, ETFB, TNFRSF21, MORN4, SMIM3, ZBTB37, SLC35D3, EPGN, CLDN6, MYRF, SLC25A35, H1-2, PAPOLG, RNH1, LINC02610, NUDT16, CREBZF, H3C13, LIFR, GCLM, WLS, MTF2,
PCDHAC1, GRINA, PWWP3B, KLHL3, CMIP, FADS6, LRBA, PRDX5, MEIS1, SACM1L, CLCN4, SLC10A5, LNPEP, CHN1, UPK2, FAM174B, ANO6, DKKL1, ASPH, MEGF8, HSD17B4, FNDC3B, PROC, TNFRSF14, TEP1,
PODXL, KCND3, TP53INP2, IDO1, LRIF1, DNAI1, TOX3, OSMR, ARHGEF17, SIPA1L3, TBC1D9B, CTNNAL1, PFAS, CMTM6, ABHD2, RAB27B, DNAJB4, CCNG1, FKBP10, RNF207, IRF4, SLC52A3, PPM1K, TRPS1, ZFP57,
C9orf152, GALNT11, RAB4B, OAT, MYADM, PROX1, AQP3, ACSL4, ATP2A3, SMG1, PTBP3, PCDHA3, ZMAT3, GADD45A, RCBTB2, MXRA8, TUBA8, ZNF507, ALDH3B1, SEMA7A, SYT14, SYTL2, C1GALT1, FCGRT, FKBP9,
ABCA1, SV2C, DUSP4, TIA1, CAP2, ADAM10, FAM25A, EPDR1, WFDC2, TTBK2, AREL1, CIRBP, LRCH4, SHISAL1, ARID5B, TMEM67, TMEFF1, ITGA3, AMPD3, MYCBP2, TOR3A, SYT5, FAAH, ANKRD44, FGFR1,
FGF13, GCNT2, CTHRC1, ZSCAN18, TSPAN13, DRAXIN, C1QTNF6, MCUR1, HMGCS2, ANK3, QSOX1, MYCBPAP, MUC13, LMBR1, EFCAB12, VWF, BPNT2, DDX5, WDR13, ARFGEF3, DNAJC10, CFAP45, COL8A1, ALPK1, SPEG,
KIF13A, KCNJ11, WDFY3, DUS2, PRLR, RUNDC1, SLC9D1, PHKA1, RASEF, TMEM9B, SPRED3, TGFBR2, LRATD1, DHCR24, PCBP3, ADSS1, HS3ST6, ELFN1, ELAPOR1, AMN1, ENO2, BEX4, HDX, LPIN2, UBE3A,
LZTFL1, NIPAL3, DSTN, RIMS2, SLC17A9, VIPR1, PLEKHH1, NRG4, CDC50B, TTC6, KIF5C, TNFSF9, SLC24A3, SDR42E1, CPEB4, ATP8A1, SNX33, RP1, UBN2, ITIH2, AMER2, CORO6, ZNF169, CCBE1, SEMA4C,
CAVIN1, NAV1, LRRC8B, CRY2, GGT7, GSE1, SUSD2, INTS6L, ETNK1, MMUT

Gene list: GSE232631_5_v_2_brca2_mouse
mammary epithelium mature luminal cells wildtype bio rep strain mmtvcre brca2(fl/fl) trp53(fl/+) (ml) wt vs mammary epithelium luminal progenitors mmtvcre/brca2/trp53 knockdown bio rep strain mmtvcre brca2(fl/fl) trp53(fl/+) (lp) brca2ko (RummaGEO, )
Study: GSE232631
Link: https://rummageo.com/term-search?q=GSE232631
